Organism: Homo sapiens
Source: Harmonizome dataset DeepCoverMOA Drug Mechanisms of Action
Set type: drug perturbation
Association: gene-small molecule associations by differential expression of gene following small molecule perturbation
Measurement: protein expression by mass spectrometry

High expression (100):
ANGPTL4, AZGP1, S100A2, IFI30, SS18, DPY30, ARMC5, NAP1L1, ACAA2, TACSTD2, TIMM10, TIMM9, CPT1A, JPT1, ZNRF2, LPCAT3, PLXNB1, PRELID1, ZC3H10, TSPAN3, NAGS, CKM, MAN2C1, STOML1, ZNF503,
S100A14, SOX4, SEMA3A, HMGCR, HSP90AA4P, INPP5J, RABGGTB, SLC25A20, NDEL1, SH2B2, MCPH1, ZBED2, ADIRF, DGCR2, KDELR1, OTULINL, VGLL4, GON7, LAPTM4A, STX4, SERINC5, BMP4, ANKS6, KLHL29, THBS2,
ADAT2, TTN, CAT, NR1D1, FAM117B, ECH1, ATP5PF, JAG1, ZNF267, TATDN2, PRKX, PFDN1, H2AC18, TINAGL1, SEC14L1, TMEM161A, ELF3, LOXL2, ARL6IP6, VKORC1, MBOAT2, TMSB10, BOD1, TOR1AIP2, ZNF766,
TMOD2, LRP4, PLIN2, NUDT14, PLA2G6, DOP1A, RASA4, MRPL12, NUCB1, BICRAL, CEP70, DCAF10, HAL, ZNF711, ATXN2, ERG28, STK36, IFITM3, TXNDC16, PAIP2, PEX13, IMPA2, CPN1, DSC2, KDM4B

Low expression (100):
KMT2B, DIPK1B, NR1D2, CROCC2, TRIM11, CHST12, PRAME, OSER1, BBS9, ALG10B, HPX, ARNT2, ARG2, MYPOP, SMO, FAM86B2, ZDHHC18, SERBP1, ALG13, RIN3, MAGEA6, NDUFAF6, SGSM3, AFAP1L1, ITPRIPL2,
NME4, KCTD5, TNK2, YPEL5, TENT4A, ANAPC16, PYGM, BAIAP2, PRDM2, MIIP, MSH5, ARL4C, ZNRF1, ZDHHC2, ITPKB, ZNF669, CCPG1, BAZ2B, CYP4F22, TSR2, BLOC1S3, SLC6A8, VWA5B2, EZH1, MYC,
TMEM184C, COL6A6, CILP2, SMPD1, ZC3HAV1, SARDH, SLC25A36, ATG4A, TTYH3, ZFAT, CHCHD2P9, ANKRD20A4P, SPHK2, SERPINE1, FKBP1A, SLC6A9, TCHP, HM13, ANKRD39, SET, TNFRSF21, L3MBTL2, SPEG, EPDR1, CAMTA2,
RBM48, BBS1, DNPH1, LRRC49, GLMP, TTL, GK, SLC38A7, SOX13, SPCS1, FAM185A, CRY2, NEMP1, GPANK1, MFSD8, ELMO1, GALNT11, ING2, MAGEB1, ZFAND2A, ZFP36, MCRIP2, NABP2, CENPI, FMNL1

Gene set: GW7647
Link: https://pubchem.ncbi.nlm.nih.gov/compound/3392731
